Gene set: Erdafitinib _NCI-H1792
Species: Homo sapiens
Database: Harmonizome dataset Tahoe Therapeutics Tahoe 100M Perturbation Atlas
Description: Erdafitinib perturbation in NCI-H1792 cell line (Tahoe Therapeutics)
Set type: drug perturbation
Association: gene-drug perturbation associations by differential expression of gene following drug perturbation
Measurement: gene expression by RNA-seq

Increased expression (100):
- VIM (vimentin)
- AKAP12 (A-kinase anchoring protein 12)
- CD44 (CD44 molecule (IN blood group))
- HSP90B1 (heat shock protein 90 beta family member 1)
- ENO1 (enolase 1)
- NDRG1 (N-myc downstream regulated 1)
- GAPDH (glyceraldehyde-3-phosphate dehydrogenase)
- LDHA (lactate dehydrogenase A)
- LOX (lysyl oxidase)
- PCBP2 (poly(rC) binding protein 2)
- B2M (beta-2-microglobulin)
- DST (dystonin)
- HSP90AB1 (heat shock protein 90 alpha family class B member 1)
- SOD2 (superoxide dismutase 2)
- HNRNPA1 (heterogeneous nuclear ribonucleoprotein A1)
- SFTPA2 (surfactant protein A2)
- FTL (ferritin light chain)
- TMSB10 (thymosin beta 10)
- FTH1 (ferritin heavy chain 1)
- RPS12 (ribosomal protein S12)
- SMAD3 (SMAD family member 3)
- RPS19 (ribosomal protein S19)
- LRRFIP1 (LRR binding FLII interacting protein 1)
- SERPINE1 (serpin family E member 1)
- ANGPTL4 (angiopoietin like 4)
- ASPH (aspartate beta-hydroxylase)
- EEF2 (eukaryotic translation elongation factor 2)
- NAP1L1 (nucleosome assembly protein 1 like 1)
- MYH9 (myosin heavy chain 9)
- RPS8 (ribosomal protein S8)
- ITGA2 (integrin subunit alpha 2)
- RPLP1 (ribosomal protein lateral stalk subunit P1)
- PHLDA1 (pleckstrin homology like domain family A member 1)
- ABTB2 (ankyrin repeat and BTB domain containing 2)
- APLP2 (amyloid beta precursor like protein 2)
- HSP90AA1 (heat shock protein 90 alpha family class A member 1)
- PABPC1 (poly(A) binding protein cytoplasmic 1)
- FN1 (fibronectin 1)
- EIF1 (eukaryotic translation initiation factor 1)
- MAP1B (microtubule associated protein 1B)
- KTN1 (kinectin 1)
- BIRC3 (baculoviral IAP repeat containing 3)
- MT2A (metallothionein 2A)
- PDIA6 (protein disulfide isomerase family A member 6)
- RPL23 (ribosomal protein L23)
- ECE1 (endothelin converting enzyme 1)
- PKM (pyruvate kinase M1/2)
- PLOD2 (procollagen-lysine,2-oxoglutarate 5-dioxygenase 2)
- PGK1 (phosphoglycerate kinase 1)
- TIMP1 (TIMP metallopeptidase inhibitor 1)
- RPL35A (ribosomal protein L35a)
- NPM1 (nucleophosmin 1)
- BHLHE40 (basic helix-loop-helix family member e40)
- MCL1 (MCL1 apoptosis regulator, BCL2 family member)
- RPS27 (ribosomal protein S27)
- RPL17-C18orf32 (RPL17-C18orf32 readthrough)
- S100A10 (S100 calcium binding protein A10)
- PDIA3 (protein disulfide isomerase family A member 3)
- RPL31 (ribosomal protein L31)
- RPL11 (ribosomal protein L11)
- EIF2AK2 (eukaryotic translation initiation factor 2 alpha kinase 2)
- BNIP3 (BCL2 interacting protein 3)
- LOXL2 (lysyl oxidase like 2)
- NHS (NHS actin remodeling regulator)
- SRRM2 (serine/arginine repetitive matrix 2)
- DYNC1H1 (dynein cytoplasmic 1 heavy chain 1)
- OS9 (OS9 endoplasmic reticulum lectin)
- EGR1 (early growth response 1)
- COXFA4L3 (cytochrome c oxidase associated subunit FA4L3)
- HMGA1 (high mobility group AT-hook 1)
- CALR (calreticulin)
- FLNB (filamin B)
- DCBLD2 (discoidin, CUB and LCCL domain containing 2)
- RPL36 (ribosomal protein L36)
- TMSB4X (thymosin beta 4 X-linked)
- RPS17 (ribosomal protein S17)
- IFI6 (interferon alpha inducible protein 6)
- MYO10 (myosin X)
- ELL2 (elongation factor for RNA polymerase II 2)
- TXNRD1 (thioredoxin reductase 1)
- ABL2 (ABL proto-oncogene 2, non-receptor tyrosine kinase)
- CA12 (carbonic anhydrase 12)
- FAM107B (family with sequence similarity 107 member B)
- FAM13A (family with sequence similarity 13 member A)
- SAMD9 (sterile alpha motif domain containing 9)
- RPL37A (ribosomal protein L37a)
- MYC (MYC proto-oncogene, bHLH transcription factor)
- CANX (calnexin)
- BNIP3L (BCL2 interacting protein 3 like)
- EIF4G2 (eukaryotic translation initiation factor 4 gamma 2)
- OPTN (optineurin)
- ESYT2 (extended synaptotagmin 2)
- ANXA2 (annexin A2)
- P4HA1 (prolyl 4-hydroxylase subunit alpha 1)
- RPL7 (ribosomal protein L7)
- RPS6 (ribosomal protein S6)
- ANXA1 (annexin A1)
- RACK1 (receptor for activated C kinase 1)
- PPFIBP1 (PPFIB scaffold protein 1)
- EEF1A1 (eukaryotic translation elongation factor 1 alpha 1)

Decreased expression (100):
- PDE4D (phosphodiesterase 4D)
- SDK1 (sidekick cell adhesion molecule 1)
- NRG1 (neuregulin 1)
- IGFBP3 (insulin like growth factor binding protein 3)
- AGAP1 (ArfGAP with GTPase domain, ankyrin repeat and PH domain 1)
- MTSS1 (MTSS I-BAR domain containing 1)
- SRGAP1 (SLIT-ROBO Rho GTPase activating protein 1)
- CDH13 (cadherin 13)
- FAM20C (FAM20C golgi associated secretory pathway kinase)
- PTPN12 (protein tyrosine phosphatase non-receptor type 12)
- SLC5A3 (solute carrier family 5 member 3)
- DNER (delta/notch like EGF repeat containing)
- APBB2 (amyloid beta precursor protein binding family B member 2)
- GLCCI1 (glucocorticoid induced 1)
- DPYD (dihydropyrimidine dehydrogenase)
- TFPI2 (tissue factor pathway inhibitor 2)
- RBM39 (RNA binding motif protein 39)
- RBMS3 (RNA binding motif single stranded interacting protein 3)
- AKAP13 (A-kinase anchoring protein 13)
- OSMR (oncostatin M receptor)
- USP34 (ubiquitin specific peptidase 34)
- RABGEF1 (RAB guanine nucleotide exchange factor 1)
- MSRB3 (methionine sulfoxide reductase B3)
- CSGALNACT1 (chondroitin sulfate N-acetylgalactosaminyltransferase 1)
- PID1 (phosphotyrosine interaction domain containing 1)
- NPAS2 (neuronal PAS domain protein 2)
- CD55 (CD55 molecule (Cromer blood group))
- ZNF804A (zinc finger protein 804A)
- CXCL8 (C-X-C motif chemokine ligand 8)
- CDK14 (cyclin dependent kinase 14)
- NUMB (NUMB endocytic adaptor protein)
- SUPT3H (SPT3 homolog, SAGA and STAGA complex component)
- TAS2R14 (taste 2 receptor member 14)
- VRK2 (VRK serine/threonine kinase 2)
- MECOM (MDS1 and EVI1 complex locus)
- PSD3 (pleckstrin and Sec7 domain containing 3)
- ANTXR2 (ANTXR cell adhesion molecule 2)
- GALNT18 (polypeptide N-acetylgalactosaminyltransferase 18)
- PITPNC1 (phosphatidylinositol transfer protein cytoplasmic 1)
- NHSL1 (NHS like 1)
- ZC3H12C (zinc finger CCCH-type containing 12C)
- EFCAB13 (EF-hand calcium binding domain 13)
- PRRX1 (paired related homeobox 1)
- SIPA1L1 (signal induced proliferation associated 1 like 1)
- ADAMTS6 (ADAM metallopeptidase with thrombospondin type 1 motif 6)
- UBE2E2 (ubiquitin conjugating enzyme E2 E2)
- SCD (stearoyl-CoA desaturase)
- TRIO (trio Rho guanine nucleotide exchange factor)
- TRPS1 (transcriptional repressor GATA binding 1)
- EFNA5 (ephrin A5)
- CEMIP (cell migration inducing hyaluronidase 1)
- GREB1L (GREB1 like retinoic acid receptor coactivator)
- TM4SF1 (transmembrane 4 L six family member 1)
- ABCA1 (ATP binding cassette subfamily A member 1)
- CACNA2D3 (calcium voltage-gated channel auxiliary subunit alpha2delta 3)
- BTBD9 (BTB domain containing 9)
- TMEM263 (transmembrane protein 263)
- DENND4A (DENN domain containing 4A)
- DNAJC1 (DnaJ heat shock protein family (Hsp40) member C1)
- RASSF8 (Ras association domain family member 8)
- NLK (nemo like kinase)
- RAB1A (RAB1A, member RAS oncogene family)
- ATG7 (autophagy related 7)
- ASCC3 (activating signal cointegrator 1 complex subunit 3)
- TRPC4AP (transient receptor potential cation channel subfamily C member 4 associated protein)
- GPC6 (glypican 6)
- UBR5 (ubiquitin protein ligase E3 component n-recognin 5)
- GNB1 (G protein subunit beta 1)
- CLMP (CXADR like cell adhesion molecule)
- MKLN1 (muskelin 1)
- NAV3 (neuron navigator 3)
- GLIS3 (GLIS family zinc finger 3)
- NRP1 (neuropilin 1)
- TFPI (tissue factor pathway inhibitor)
- DOCK5 (dedicator of cytokinesis 5)
- MEF2A (myocyte enhancer factor 2A)
- ABCA6 (ATP binding cassette subfamily A member 6)
- BMPR2 (bone morphogenetic protein receptor type 2)
- STC1 (stanniocalcin 1)
- IL1B (interleukin 1 beta)
- NF1 (neurofibromin 1)
- MRPS6 (mitochondrial ribosomal protein S6)
- OXR1 (oxidation resistance 1)
- RERE (arginine-glutamic acid dipeptide repeats)
- FBN1 (fibrillin 1)
- CP (ceruloplasmin)
- SEMA3A (semaphorin 3A)
- NAMPT (nicotinamide phosphoribosyltransferase)
- KANSL1 (KAT8 regulatory NSL complex subunit 1)
- ANK3 (ankyrin 3)
- TMTC1 (transmembrane O-mannosyltransferase targeting cadherins 1)
- DLG1 (discs large MAGUK scaffold protein 1)
- SEC31A (SEC31 homolog A, COPII component)
- ASH1L (ASH1 like histone lysine methyltransferase)
- PCNX4 (pecanex 4)
- ZFAND3 (zinc finger AN1-type containing 3)
- CACNB4 (calcium voltage-gated channel auxiliary subunit beta 4)
- ANXA10 (annexin A10)
- TTC28 (tetratricopeptide repeat domain 28)
- PTGS2 (prostaglandin-endoperoxide synthase 2)
